Pirenzepine
Homo sapiens, Enrichr library LINCS L1000 Chem Pert Consensus Sigs

Set type: genes differentially expressed after treatment with a drug or compound
Resource: https://maayanlab.cloud/sigcom-lincs/#/Download

Up-regulated or higher (245):
MT1HL1, RHOC, CCDC86, CDC25B, DLK1, MT1G, MARCKSL1, ITM2A, SRSF7, MAP3K5, GSTT1, TNC, TSPAN4, CD247, SELENOP, LGALS2, PTTG1, CST7, PKIG, ARF3, ZFP36L1, LTF, CD84, PLCB1, PRKAR2B,
SNCA, ADGRE2, BUD23, KIF20A, CPA3, MELK, ACP6, PFKL, FKBP1A, SRP54, MXRA7, IFITM2, COBLL1, KRT15, ALDH6A1, BOLA1, DIRAS3, DGCR8, PAX6, EPHB6, CHI3L2, VAMP5, CCNB1, USP18, CD8A,
IFITM3, NME4, GTPBP8, ADARB1, GYG1, STAB1, MT1X, FOLR1, CBX1, PKIA, MMP9, DKK1, GZMA, PGAM1, AUTS2, NRN1, UAP1, EPB41L4B, S100A10, PEG10, RIN2, KRT81, CENPF, ZYX, LSP1,
PFKP, NKX3-1, CANT1, PRKCH, ID4, PRF1, IL2RG, CTSW, SERPINA1, ZBTB16, MYL6B, PDE8B, GSTZ1, TSPYL5, HNRNPH3, RCBTB2, HMMR, PLOD2, SNAP25, KCNJ16, FAM107A, FCN1, CENPE, AIF1, PLXND1,
MT1H, GZMB, NRGN, LRRC17, MPP1, SPAG5, S100A9, GNAS, MT1F, NUPR1, RFC2, PERP, CHI3L1, DGKZ, NFATC3, APOBEC3B, SPRY2, G6PD, RASSF4, EAPP, NKG7, LGALS3, LRRN3, LY6E, TARP,
MAP7, CD3D, PLPP3, ADRB2, MAL, NSDHL, TLR4, HK3, GFAP, ST3GAL5, TIMM22, GNLY, DYNC1I1, ABHD17A, BANF1, CCL5, FABP7, RAB25, TGFB1, UGP2, MERTK, FGFR3, ALDH1L1, COG2, TRAPPC3,
PTX3, CSTA, MT2A, LCK, CD9, PSRC1, CTSC, CPVL, ZIC1, PTPRCAP, NDRG1, MAST2, CD59, DSP, PGGHG, GRAMD1B, NPC2, GALNT3, TNFSF13, SLC1A2, TPSAB1, NUSAP1, PF4, TPSB2, SORBS2,
HLA-DQA1, ADM, IGFBP5, CST3, CDKN3, SLC4A4, CCNF, KRT5, STEAP1, SIRT3, CD14, MARCKS, GZMH, CLU, CAMK1, S100A8, ITPKB, CEACAM1, SPTSSA, FKBP11, ENO1, SNX10, PTPRK, FMOD, AZGP1,
DUSP6, KRT7, YES1, DBI, SLC19A1, NR1H3, SMAD1, HMGB2, SFTPA2, MMP12, CEBPD, ARID5B, CCNB2, TPX2, SMCO4, YME1L1, PCP4, BEX3, TLN1, MGAM, HOPX, RNF167, SPRED2, GRWD1, SUPV3L1,
NR2F1, AFP, TF, GLUL, RARRES1, POLR2L, ID2, S100A2, MYLK, LSS, HSPA8, DAB2, PPM1H, NUDT9, AQP3, HSPB1, FBN2, FLNA, CRYBG1, TAGLN2

Down-regulated or lower (246):
ABCC5, ABHD3, ACAT1, ADCY9, ADGRF5, ADH1B, ADIRF, ADO, AGPS, AHR, AKR1B10, AKR1C1, AKR1C2, AKR1C3, AKT3, ALDH1A3, AMIGO2, ANOS1, ANXA10, ANXA9, APOL1, AQP1, ARMCX1, ASPN, ASS1,
BICD2, BIK, BMI1, BTBD3, BTG2, C3, CA2, CASP10, CAVIN3, CCN2, CD44, CD55, CD93, CDCP1, CDH6, CEP170, CERS2, CFI, CFTR, CH25H, CHD9, CHP1, CHST15, CHSY1, CLCN3,
CLDN1, CLEC2B, CLIC5, CLPX, COL10A1, COL5A1, COMP, CPNE1, CPS1, CPT1A, CRISPLD2, CTSA, CXCL1, CXCL14, CXCL5, CXCL6, CXCL8, CYBA, CYTIP, DAPK1, DCN, DCPH1, DIPK1A, DNAJA3, DNAJC6,
DOK5, ECM1, EGR3, EIF4G1, EIF5, EIF5A, ENOPH1, EPYC, ESR1, ETNK1, ETS2, EVI2A, EZR, F2RL1, FABP4, FBLN1, FEZ1, FKBP1B, FRZB, FUT8, FZD6, GAS1, GAS6, GATA6, GEM,
GOLGA8A, GOLGA8H, GPX2, GREM1, HBEGF, HDAC9, HHEX, HOXD1, HSD17B6, HSPA13, HSPA2, HSPA4, HYAL1, IARS2, IFI27, IGF1, IL24, IL6, IMPDH2, INSR, IRS1, ISG20, ITGB1BP1, KCNS3, KLK10,
KLK6, KLK7, KLK8, LGALS3BP, LGALS4, LMCD1, MAMLD1, MAN1A1, MATN2, MCOLN1, MDM2, MED1, METRN, MFAP5, MN1, MSLN, MTF2, MX1, MX2, MYH10, MYRF, NAT1, NCK2, NDNF, NLGN4X,
NOTCH2NLA, NPAS2, NPDC1, NPY1R, NR4A2, OLFML2A, OPTN, OSBPL10, OSGIN2, OXA1L, PDE8A, PHLDA2, PLAC8, PLAT, PLAU, PNKP, POPDC3, PPP1R13B, PRKAG2, PRNP, PSAT1, PTGIS, PTPRE, RAB11FIP1, RAB21,
RAB3B, RABGGTB, RAPGEF2, RAPGEF5, RBM3, REC8, RECK, REV1, RGCC, RGS5, RNASET2, RPS4Y1, RRAD, RTN1, RUNX1, SASH1, SATB2, SCGB1A1, SCUBE2, SDC1, SEMA3C, SERPINA3, SERPINB4, SERPINB9, SERPINF1,
SFRP4, SGK1, SH3BGRL, SIAH1, SLC19A2, SLC24A3, SLC25A24, SLC30A1, SLC35D1, SLC38A1, SLC39A8, SOWAHC, SPAG9, SPINK1, SPON1, SPON2, SQSTM1, ST6GALNAC5, STAP2, SVEP1, TAF1D, TFAP2C, TFF1, TGFA, TGFBI,
THBD, THBS1, THBS2, TM4SF4, TMEM131, TRIM22, TXNDC9, UCP2, UGCG, UGDH, UQCC1, VAT1, VDAC1, WDR13, WDR26, WT1, XK, ZCCHC24, ZMAT3, ZNF423, ZW10
